# BAZ2B

Organism: Homo sapiens
Source: Harmonizome dataset CM4AI KOLF21J CRISPRi Gene Perturbation Atlas
Set type: gene perturbation
Association: gene-gene perturbation associations by differential expression of gene A following perturbation of gene B
Measurement: gene expression by RNA-seq

bromodomain adjacent to zinc finger domain, 2B.  (NCBI Entrez Gene Database, 29994)

Increased expression (250):
EBF2, KIF19, TXLNB, SACK1A, ACKR3, CLDN16, GFRAL, UTS2B, GABRG1, APOL1, F5, EMP1, STOML3, LMOD2, AKR7A3, DRD4, EDN3, CD300E, ZBTB16, GAD1, RORC, CCDC170, SLC5A10, IZUMO4, HES3,
RGS9BP, OR10A6, ISM2, DCAF4L1, SPAM1, ADGRE3, OR52H1, TBX20, GPR55, KLHL35, WEE2, TMPRSS11A, RASL10A, DUSP10, MS4A15, LCN15, RGPD4, KHDC3L, C8orf74, S100A5, PNOC, CRYGA, TAS2R19, SPHK1, GMFG,
OR2AG2, USP50, GJB3, OLIG2, ASB12, ASPA, TAS2R8, GPR22, LYNX1, POSTN, TRPV5, GUCY2F, SPAG6, SPMAP1, SELE, GIPC3, ARX, RAG2, PNLIPRP2, PNLIPRP1, RD3, OTOR, PDC, OR6F1, CCDC9B,
FYB1, LORICRIN, TBC1D3I, ANKRD42-DT, AGA-DT, CSP2, PVALEF, CLEC20A, CFAP276, H2BW2, CFAP141, DIPK2B, LMNTD1, IQCF3, TEDDM1, RUNX3, TLR8, TMEM235, MAG, AGT, ERVFRD-1, NXPE1, TEX101, REG4, KLHL31,
CCR9, GSC, UTS2, GC, LY6H, UGT2B4, C15orf62, SDR16C5, MROH5, FOXD4L1, COX8C, LGSN, SHC4, TMEM229A, ZNF534, EGR3, KIAA1210, ZMYND10, CNGB3, PPP1R14C, VMO1, PLA2G4D, PLA2G4B, PRSS58, CALML6,
PRSS33, NT5DC4, ARL13A, SLITRK1, FGR, NUTM2A, MAEL, AGR2, SMIM22, NGB, PCDHGB2, FAM209A, AQP7, OR5H15, SCML4, RTBDN, SPATA3, LCN9, CALHM3, LYG1, DQX1, SERPINA5, C2CD4B, KCNK7, BRDT,
RGSL1, AMIGO1, TESPA1, HCRT, GOLGA6C, NR4A3, SNAI2, OR52A1, GHRH, NRG2, LGALS12, ALDH3A1, RP1, TMEM215, KRTAP4-1, BTBD18, ARSH, STRC, C22orf31, PLA2G5, TLDC2, SERPINB5, C1orf105, FGF9, SCLT1,
CA5A, IL24, DND1, CYP3A43, LHX5, THEM5, ANKRD2, ADRA1B, CD80, BPIFC, ITPKA, MMEL1, SEL1L2, PPP1R3A, XCR1, STAT5B, NUDT4B, DGCR8, CDNF, TFB1M, ARHGEF18, SNX7, UBE2C, SERPIND1, ZNF615,
ZMPSTE24, PPP2R5D, BTBD2, SCN11A, ERGIC2, CRB3, CCNYL1, RBM22, WNT5B, GINM1, SDHB, ZNF510, RBM10, FBXO28, MICOS13, CIAO2A, MFSD8, THOC7, TCIRG1, ZSCAN12, ANAPC2, EP300, TXNDC11, IL4I1, MED29,
SLC26A7, ACTN2, SRSF7, C2orf78, CISD2, KPNA2, RASSF4, OLA1, USP37, EXOC8, POGK, ASCC1, WBP4, SUPV3L1, ATAD2, HSDL1, ARID5B, COA4, H2BC4, HNF4G, UBR5, PABPC5, ZNF607, HOMER3, CNOT9

Decreased expression (122):
CLEC4G, RAD21L1, TYW1B, H4C1, SYMPK, REEP1, PIGZ, MST1, POU3F2, DNAJC22, GNG8, LBHD1, DCAF12L2, CIMAP2, OXER1, BTK, WSB2, NCCRP1, MPL, GYPB, NR4A2, RAMP1, BPTF, ALS2, SERPINE1,
SOX10, NFE2, NOXO1, OLAH, SCIMP, OAF, ARG1, EVPL, SNX31, AVIL, TMLHE, TNNC1, OXSR1, NOTCH4, MEIS2, SLC6A12, GBX1, LECT2, GOLPH3L, SLC12A1, CALHM2, SFMBT2, NCLN, SPC24, NAGPA,
MAPRE2, SLC7A1, DYNC2I1, PRKCSH, SLC38A9, RGL1, C11orf58, C1orf116, C18orf54, FAM133A, OXSM, VSIG1, ABCD1, UPK2, WFDC10B, RNF32, SLC25A26, CES2, HYLS1, DIS3L, MICOS10, HSD11B1L, TOGARAM2, TRPV4, CD320,
DDX3X, ERCC8, ADAMTSL3, WDR55, FLVCR1, CACNA2D3, HERC1, FOSL2, ZNF223, KCNH1, SLC4A10, MAPDA, TMEM63C, ST3GAL6, PHTF1, ZMAT4, PITPNA, CHFR, KIF1A, SFSWAP, TMEM200C, SUSD1, INTS7, PLPBP, PAIP2,
SEH1L, SLC7A3, IDNK, MAP3K8, SAMSN1, HS3ST2, ABITRAM, ZNF425, CACNG7, MAFB, SNRPD1, LAGE3, RYR3, WDR45, EMC2, ZDHHC3, VGLL4, POFUT2, FSAF1, C8orf34, TMED9, TRIM5
